# monorden-449

Organism: Homo sapiens
Source: Enrichr library Old CMAP
Set type: genes differentially expressed after treatment with a drug or compound
Resource: http://www.broadinstitute.org/cmap/

Up-regulated or higher (100):
LAMP2, TADA3, CD5, HLA-C, PCYOX1, PDZD2, TRD, CFAP70, FAM222B, ZC3H13, GAD2, TMEM127, AIRIM, CNTN1, HSPA1A, IFT20, HCG9, KTN1, TOB2, HSPH1, HSPA6, NPIPA1, HIBCH, GRK5, CPOX,
ARHGAP5, CLU, AHSA1, TMED7, ZBTB40, GRIP2, TMEM187, PDCD2, EXOC7, NBL1, TSKU, ZFR, SLC19A1, STAG1, NPAT, DNAJB1, CREB3L1, DOCK10, HSPB1, NAA50, RBKS, PVR, GNA14, E2F5, MXD4,
SERPINH1, PBXIP1, ASIC1, AFF1, BAG3, ARHGEF28, TRADD, EDC4, GRWD1, BABAM2, CD2BP2, STAM2, CDK17, CD209, CASP7, PRKCA, ARFIP1, CWF19L1, EMC9, ADM2, CHRNA3, IFT25, VPS13D, RPS2, MAPK3,
EGFR, DNAJB14, KIF20B, FOXA2, TAX1BP1, LUZP1, GLG1, PCSK7, RPL23AP7, CHORDC1, TMEM97, CUL4B, IL7R, IFRD1, HNRNPH1, HSPA4L, LLGL1, NEDD4L, SERPINI1, DHX9, CACNG4, SDHAF3, EML2, PLEKHO2, INTS15

Down-regulated or lower (100):
- AAAS (aladin WD repeat nucleoporin)
- ABCA7 (ATP binding cassette subfamily A member 7)
- ACAA2 (acetyl-CoA acyltransferase 2)
- ACKR2 (atypical chemokine receptor 2)
- ACTN3 (actinin alpha 3)
- ACVR2B (activin A receptor type 2B)
- ADGRF1 (adhesion G protein-coupled receptor F1)
- ANXA2P1 (annexin A2 pseudogene 1)
- AXIN1 (axin 1)
- C11orf21 (chromosome 11 open reading frame 21)
- CA6 (carbonic anhydrase 6)
- CAMK4 (calcium/calmodulin dependent protein kinase IV)
- CCDC186 (coiled-coil domain containing 186)
- CD70 (CD70 molecule)
- CD82 (CD82 molecule)
- CD8A (CD8 subunit alpha)
- CEMIP (cell migration inducing hyaluronidase 1)
- CHAF1B (chromatin assembly factor 1 subunit B)
- CHRM4 (cholinergic receptor muscarinic 4)
- CHRM5 (cholinergic receptor muscarinic 5)
- CLCN2 (chloride voltage-gated channel 2)
- CLDN14 (claudin 14)
- CLUHP3 (CLUH pseudogene 3)
- CTRC (chymotrypsin C)
- DDB2 (damage specific DNA binding protein 2)
- DGKD (diacylglycerol kinase delta)
- DMTN (dematin actin binding protein)
- DTL (denticleless E3 ubiquitin protein ligase adapter)
- DUSP8 (dual specificity phosphatase 8)
- EVPL (envoplakin)
- FAM153A (family with sequence similarity 153 member A)
- FCGR1BP (Fc gamma receptor Ib, pseudogene)
- FOXJ1 (forkhead box J1)
- GCNT1 (glucosaminyl (N-acetyl) transferase 1)
- GREB1L (GREB1 like retinoic acid receptor coactivator)
- HCRTR2 (hypocretin receptor 2)
- HILPDA (hypoxia inducible lipid droplet associated)
- HIVEP3 (HIVEP zinc finger 3)
- HOXC10 (homeobox C10)
- IL22RA1 (interleukin 22 receptor subunit alpha 1)
- KLF11 (KLF transcription factor 11)
- LDHC (lactate dehydrogenase C)
- LINC03124 (long independently transcribed non-coding RNA 3124)
- LOC100131510
- LOC100288007
- LOC100293553
- LOC441601
- LOC730227
- LOC92973
- LRRK1 (leucine rich repeat kinase 1)
- LYPD1 (LY6/PLAUR domain containing 1)
- LYRM9 (LYR motif containing 9)
- MAL (mal, T cell differentiation protein (MAL blood group))
- MAP3K14 (mitogen-activated protein kinase kinase kinase 14)
- MMP3 (matrix metallopeptidase 3)
- MPPED1 (metallophosphoesterase domain containing 1)
- MTERF4 (mitochondrial transcription termination factor 4)
- NLK (nemo like kinase)
- NT5C (5', 3'-nucleotidase, cytosolic)
- NTSR1 (neurotensin receptor 1)
- NXPH3 (neurexophilin 3)
- OR10C1 (olfactory receptor family 10 subfamily C member 1)
- PADI1 (peptidyl arginine deiminase 1)
- PAGR1 (PAXIP1 associated glutamate rich protein 1)
- PAIP2B (poly(A) binding protein interacting protein 2B)
- PDE6A (phosphodiesterase 6A)
- PENK (proenkephalin)
- PHKG1 (phosphorylase kinase catalytic subunit gamma 1)
- PIK3C2B (phosphatidylinositol-4-phosphate 3-kinase catalytic subunit type 2 beta)
- PLCXD1 (phosphatidylinositol specific phospholipase C X domain containing 1)
- PNOC (prepronociceptin)
- PRKCE (protein kinase C epsilon)
- PRSS21 (serine protease 21)
- PRY (PTPN13 like Y-linked)
- PTPRN (protein tyrosine phosphatase receptor type N)
- RDH8 (retinol dehydrogenase 8)
- RHOBTB1 (Rho related BTB domain containing 1)
- SDC3 (syndecan 3)
- SIGLEC5 (sialic acid binding Ig like lectin 5)
- SLC27A5 (solute carrier family 27 member 5)
- SOX21 (SRY-box transcription factor 21)
- SPP2 (secreted phosphoprotein 2)
- SPTBN5 (spectrin beta, non-erythrocytic 5)
- SSTR4 (somatostatin receptor 4)
- TAS2R14 (taste 2 receptor member 14)
- THBS2 (thrombospondin 2)
- TMEM140 (transmembrane protein 140)
- TMPRSS5 (transmembrane serine protease 5)
- TNFSF8 (TNF superfamily member 8)
- TNS2 (tensin 2)
- TPSG1 (tryptase gamma 1)
- TRAIP (TRAF interacting protein)
- TRAPPC12 (trafficking protein particle complex subunit 12)
- TSPAN15 (tetraspanin 15)
- TULP2 (TUB like protein 2)
- VPS50 (VPS50 subunit of EARP/GARPII complex)
- WT1-AS (WT1 antisense RNA)
- YPEL1 (yippee like 1)
- ZNF354A (zinc finger protein 354A)
- ZNF767P (zinc finger family member 767, pseudogene)
